Organism: Homo sapiens
Source: Enrichr library RNAseq Automatic GEO Signatures Human
Set type: genes differentially expressed between conditions of a GEO RNA-seq study

Up-regulated or higher (250):
ABCF2, AC004381.6, AC013461.1, ANKRD35, APOBEC3B, ARHGAP11B, ARL9, ASF1A, ASF1B, ATAD5, AUNIP, AURKA, AURKB, BCCIP, BCL2L12, BIRC5, BLM, BRCA1, BRIX1, BUB1, BUB1B, BYSL, C10orf55, C1QBP, CCDC85B,
CCDC86, CCNA2, CCNB1, CCNB2, CCNF, CDC20, CDC25A, CDC25B, CDC25C, CDC45, CDC6, CDCA5, CDCA7, CDCA8, CDK1, CDKN3, CDT1, CENPA, CENPF, CENPM, CHAF1A, CHAF1B, CHRDL1, CHTF18, CIT,
CKAP2L, CLN6, CNNM1, COQ2, CRYBG1, CTD-2370N5.3, DBF4, DDIAS, DDX11, DDX12P, DDX39A, DEPDC1, DEPDC7, DLAT, DLGAP5, DMC1, DNMT1, DTL, DUS2, DUSP10, E2F2, EBF3, EFHD2, ELOVL6, EMC3-AS1,
EME1, ESCO2, ESPL1, EXO1, EXOSC2, FAM20C, FANCA, FANCC, FANCD2, FANCG, FANCI, FBN2, FLOT1, FOXM1, GINS2, GINS4, GLYATL2, GPD2, GPSM2, GTF2H3, GTSE1, GULP1, H2AX, H2AZ1, HASPIN,
HELLS, HJURP, HMBS, HMGB2, HMGN2, HMMR, HOXA10, HOXA11, HOXA13, HOXD13, HROB, IDH3A, INCENP, IQGAP3, KCNH1, KIF11, KIF14, KIF15, KIF18A, KIF18B, KIF20A, KIF20B, KIF22, KIF2C, KIFC1,
KNSTRN, KNTC1, LACTB2, LIG1, LMNB1, LSM4, LSM5, MAB21L2, MAD2L1, MASTL, MCM10, MCM2, MCM4, MCM5, MCM6, MCM7, MCM8, MKI67, MND1, MOSMO, MPHOSPH9, MRPS9, MSH2, MSH5, MTBP,
MTHFD1, NASP, NCAPD2, NCAPD3, NCAPG, NCAPG2, NCAPH, NDC1, NDC80, NELFCD, NEMP1, NKX2-3, NKX3-2, NME1, NPM1P9, NQO1, NUDT11, NUP50, NUSAP1, OIP5, ORC1, ORC6, PBK, PCLAF, PCNA,
PEG10, PFAS, PHF19, PIMREG, PKMYT1, PLAU, PLK1, POC1A, POLE, POLE2, POLQ, PPFIA2, PPT1, PRC1, PRIM1, PRIM2, PRKAR2B, PRR11, PRRX2, PRTFDC1, PSMG1, PTTG1, RACGAP1, RAD51AP1, RAD54L,
RFC3, RFWD3, RIOX2, RNASEH2A, RP11-564D11.3, RRM2, SALL1, SAPCD1, SAPCD2, SHCBP1, SHMT1, SIX1, SIX4, SMIM10, SNRPB, SNRPC, SORD2P, SPAG5, SPC24, SPC25, STAMBPL1, STMN1, SUV39H1, TACC3, TBC1D8,
TCF21, TEDC2, TICRR, TIMELESS, TK1, TMEM97, TMPO, TMTC1, TOP2A, TOX, TPX2, TRAIP, TRIP13, TROAP, TRPA1, TTF2, TTK, TYMS, UBE2C, UBE2S, UBE2T, WDR62, WDR76, ZGRF1, ZNF367

Down-regulated or lower (250):
ABI3BP, ABLIM2, ACSL5, ADAMTS10, ADAMTS2, ADAMTSL2, AFAP1, ALPK3, AMZ1, ANGPTL1, ANK3, APBB2, APOL1, ARHGAP25, ARHGDIB, ARHGEF3, ARHGEF37, ARHGEF5, ART4, ATXN1, B4GALT1, B4GALT5, BMP1, BST2, C1QTNF1,
C22orf23, C3, C5orf46, CACNA1C, CAMK2B, CCDC120, CCDC80, CCPG1, CD200, CD226, CDH2, CDK18, CDKN2B, CELSR2, CERS4, CFB, CFH, CGNL1, CHN2, CHST1, CLSTN1, CMKLR2, CNTNAP1, COL3A1, COL4A5,
COL5A1, COLEC11, CPXM2, CTSO, CUX1, CYP2B7P, CYP2R1, DAAM1, DAPK1, DDO, DDR1, DEPTOR, DHRS3, DNAH2, DOK6, DPP10, DUSP1, DUSP22, DUSP8, DYSF, EDA, EPB41, EPB41L1, EVI5, FAM110B,
FAM174B, FANK1, FAP, FERMT3, FLRT3, FOXC1, FPR3, FSCN2, FSTL3, GAB2, GADD45A, GATA4, GBP4, GPRC5B, GPRC5C, GSDME, HCLS1, HEG1, HHIPL1, HOXA4, HSF2BP, ICAM1, IFIH1, IL1RAP, IL6,
ITM2B, ITSN1, KCNK6, KCNMB4, KCNT2, KCTD11, KCTD16, KDR, KIF21A, KIF26B, KIF3C, KLF3, KRT18, KRT8, LARP6, LFNG, LGALS9, LHX2, LIMA1, LIPH, LMCD1, LY75-CD302, MAGEL2, MAP3K8, MARCHF3,
MARCKSL1, MEGF6, MELTF, MEX3B, MGARP, MMP23B, MPP2, MTSS1, MUC20, MYCT1, MYH15, MYO1D, MYOM1, MYOZ2, MYRF, NAB1, NALCN, NBEA, NCOA7, NFATC2, NFE2L1, NFIB, NIPAL2, NREP, NRXN3,
NUAK1, NXPH4, OCLN, OR2A9P, ORMDL3, OSBPL2, OSBPL9, OSCAR, P2RX1, P4HA1, P4HA2, PABPC4L, PACS1, PADI1, PAPPA2, PBXIP1, PCDHA6, PCDHB14, PCDHB15, PCDHGB3, PCSK5, PCSK7, PDE10A, PDGFA, PDGFB,
PDLIM5, PITPNM3, PLA2R1, PLCL1, PLOD1, PLSCR4, POGLUT2, POPDC2, PRR15, PRUNE2, PTGIR, PTPRB, PTPRH, PXYLP1, QPRT, RAB11FIP1, RAB17, RAB3IP, RAB6B, RAB9B, RAPH1, RASGRP1, RHBDL2, RHOJ, RHOU,
RIPK4, RNF180, RNF187, ROR2, RP11-415I12.2, RWDD2A, S1PR5, SEPTIN6, SERPINB9, SERPING1, SEZ6L2, SGK1, SH3GLB1, SHROOM4, SLC2A9, SLC45A3, SLC7A7, SLCO3A1, SMO, SOX17, SOX4, SPARC, SPINT2, SPSB1, SPTBN1,
SSPOP, STAC, SULF2, SULT1A1, SULT1E1, SYBU, SYT12, SYT3, TBX20, TEX2, TG, THBS2, THBS3, TIE1, TMEM229B, TMEM45A, TNFRSF8, TNIK, TNS1, TSPAN9, TUFT1, VASH1, WBP1L, WNT3, ZNF391

Gene list: Metastases Stiffness Improves Outcome GSE145428 1
Study: GSE145428
